# CPC020 PC3 6H-vorinostat-10.0

Organism: Homo sapiens
Source: Enrichr library LINCS L1000 Chem Pert
Set type: genes differentially expressed after treatment with a drug or compound
Resource: https://clue.io/

Up-regulated or higher (208):
DUSP22, DRD1, ACADL, ARHGAP19, CRISP1, CRH, IMP4, CDS2, TAF7L, ARHGAP11A, ATP6V0A1, ABCC6, DNAH3, LEPR, CAPN10, DAPK1, CLEC4A, LAMA3, KCNJ13, SRCAP, COQ8A, FOXC2, ABCC8, LAP3, COPS8,
TRAPPC3, MPIG6B, CYP3A43, FN1, AHCYL2, ANKRA2, CEP72, CREG1, GNB5, ALOX15B, GLP1R, CA5BP1, GYG2, VWA7, ADH5, BHMT2, COG4, ITIH3, CALCRL, CD80, TEDC2, RELB, HES1, ABRAXAS2, NEUROG3,
CYP2A6, ATP6V1F, GOSR2, CCKBR, RETREG2, NABP2, ATF5, TEF, FNDC4, CCNA2, SERPINA6, RIPOR1, COL1A1, BAP1, HFE, ASIP, ALAD, IGHM, OGFRL1, CCDC144A, RSU1, AP1S1, APOE, CHRDL1, CDKN1C,
BIN3, COL11A1, HTR5A, ABR, NRG1, ELK1, NPTN, NPTX1, ADD3, BBIP1, AP1S2, ELSPBP1, NUP62, DDX52, CCND2, ALDH7A1, ACOX1, CD4, CD8B, NPHS2, ZNF451, NAXD, DKK3, EDEM3, IKBKB,
CEP57, FCGR2C, ARL4C, CHMP4A, DHRS12, H4C4, BABAM2, GPR22, PTK2B, AKR1C3, CCR3, BIN2, PAGR1, CD33, GRK6, PROS1, CGREF1, DST, HERC6, DMTN, CPNE6, CYP2E1, LHFPL6, PATJ, ARID1A,
ALG8, LYN, ARHGAP22, ANGPTL2, ACKR4, BFSP2, AP2B1, REX1BD, ALAS1, ARPP19, GYPA, FBXL12, CLCN7, CA4, PTPRF, CAPRIN1, FMO2, GTF2E2, C11orf71, NPHS1, IL22RA1, GPER1, PRCP, MCOLN1, FOSL2,
CCND1, H2AZ2, FGG, KANSL1L, CCNA1, GNAI3, CLEC16A, ISOC1, CORO1A, NEU2, NRF1, FGF8, CEP68, AKR1C2, FBXO24, CDKN2A, ATP6V1D, C1QA, CALD1, DSG2, DPT, NOTCH1, DR1, ADCK2, THAP12,
C2CD2L, ABHD5, ARL4D, HIGD1B, EHD3, ZNF586, ARHGAP28, UBE2C, BCL7B, PLS1, STK10, ATXN2L, CAPN9, MTERF3, MKNK1, EDNRA, GOLGA2, DNMT3L, CCDC59, GRM1, BAX, DHX38, CA12, CACNA1D, CUL4B,
ACLY, VCAM1, ETV2, EMG1, EDA, KIF18B, GOLGA1, CEP170

Down-regulated or lower (87):
AASDHPPT, ABHD17A, ACTL6B, ACTR2, ACTR5, ADD3, AGER, AHSP, ALX3, ARHGAP32, ARHGAP44, ARID4B, ASGR1, ATAD3A, ATP6V1C1, B3GALT1, BBS4, BHLHE40, BMP4, BMP6, BPHL, C1orf56, C2CD2, CACNA1G, CALY,
CAMSAP2, CASP3, CCHCR1, CCNB2, CD40, CDK5RAP3, CISD1, COL6A1, CRHR2, CROCC, CYP2A7P1, DAXX, DDX3X, DMAC2L, DNAJC4, EHBP1, ELAVL1, EPHA2, EXOSC4, FBXO28, FHL2, FKBP4, FOXG1, GABRP, GABRR2,
GAPDH, GNPDA1, GPR161, H2AC8, H3C8, HFE, HILPDA, HLA-DMA, HMG20B, HRH3, HS3ST3A1, HTR3A, IL13RA1, JMJD6, KIAA0509, KNG1, LINC01565, LMO4, LPGAT1, LYRM1, MAPKAPK2, METRN, MYOZ1, NIPSNAP1, NIPSNAP2,
NRAS, NTRK2, NUDT21, NUSAP1, PMS2P3, PREPL, PRR15L, RFX5, S100A13, SH3BP5, SLF2, TMCO1
